Organism: Homo sapiens
Source: Harmonizome dataset LINCS L1000 CMAP Chemical Perturbation Consensus Signatures
Set type: small molecule perturbation
Association: gene-small molecule associations by differential expression of gene following small molecule perturbation
Measurement: gene expression by L1000 assay

Increased expression (398):
RBKS, DDB2, H2AC6, TOGARAM1, POLR3C, SOCS2, CENPE, THADA, ZNF79, METTL18, PRKCH, TRIP11, CYP1A1, NGDN, PCF11, CSTF3, SNW1, H2BC11, H2BC9, CDKL3, TGFB2, JUN, IFT74, HES1, KMO,
EIF2B2, ALKBH1, ANKRD12, BIRC2, ZNF140, H2BC3, INTS12, THUMPD2, GADD45B, ATAD2B, TRMT1L, KCNJ1, CLK4, SIRT4, ETS1, PRCP, C1orf105, TPR, POLI, MYL6, ICOS, ID2, TRMO, DNM3, H2BC5,
XPA, H2BC17, WDR33, TMEM80, CENPF, NME7, DAXX, DDX50, KIF18A, LYST, ARID5B, CCL15, ELP4, DUSP14, PHF3, OCA2, SSX3, SRCAP, RNF25, ATF7IP, IL23A, ZNHIT2, HOXC13, SNAPC1, HMMR,
ARK2N, MTRF1, SOX4, PHF21A, TNFSF18, KMT5B, ERBB4, ARID4B, HCFC2, PSPC1, SLC4A1AP, RIGI, MLH1, ST7L, FILIP1L, DDX52, DNAJC2, THOC1, CCDC7, CALCR, RIOK2, BAZ1A, RPP38, PEX12, NPAT,
H1-2, IL21, ABCA11P, SELP, TBC1D31, OBI1, EDN1, NFKBIA, REXO5, IFT88, RNF146, SMC6, SPA17, DERA, GIN1, MYNN, SYCP1, H2AC14, VCX2, BTBD3, ODF1, NFKBIE, SIK3, AP3S2, SLC25A13,
ZBTB25, TNPO1, RSRC2, PFDN2, PPIA, SUPT20H, UTP14A, H2AC13, ADNP2, AFG2B, SMCP, PTCD2, ZNF45, MRFAP1L1, AOPEP, DUS4L, ZNF510, ZC2HC1C, INTS7, C1orf50, SLC16A6, IFNB1, TIMM8B, NFKB1, TKTL1,
IRAK4, ZFPM2, DBP, PTBP2, EXOC7, DGKI, MCTP1, NR3C1, RASAL2, PAN2, PCLO, ABITRAM, ZNF227, CEP192, CCRL2, UIMC1, C21orf91, HJURP, MTERF1, ERICH1, NOVA1, WASHC3, TDRD7, IK, PRDM4,
RELB, PALB2, SART3, GSPT2, C11orf71, TTLL5, SLCO5A1, COA7, ABRAXAS2, MRM3, PLA2G4C, YTHDC1, LTN1, HTR1B, SIRPG, GTF2H1, USP15, ZNF804A, ZSCAN32, PRPF38B, MKLN1, SMC3, TGFB3, IL3RA, BCOR,
EFEMP1, BNC2, RSF1, IFT81, TSGA10, PDHX, SLC7A6, KIAA0586, FEZ2, HSPBAP1, ZNF85, ERI2, UTP25, WBP4, ZNF821, C10orf88, ZNF200, LNPEP, TNFSF8, MPHOSPH10, NAA16, SCN2A, TRIM23, XPO1, ZMYM4,
AAR2, DOP1A, RRP15, GPN2, CEP135, PRPF40A, KLF10, ASPM, LRRC17, CRY1, WNT4, EDC3, PLEKHA8P1, RABEP1, FERRY3, GTPBP4, BMPR1B, CCDC90B, ZNF451, CDADC1, EDA2R, GSTZ1, DYNC2H1, EPB41L2, NPAS3,
SMUG1, KDM5B, APOLD1, ZNF606, NBR1, EMC9, ZNF7, UVRAG, NFX1, MED13L, CEP76, NSUN3, DDX10, TTC12, MED1, STARD13, MID1, TNF, CDK7, ZNF571, APH1B, CD83, DDIT3, PARP11, RASA1,
CDK17, MYL6B, GPR52, KRCC1, TASOR, CEP290, ACKR3, RB1CC1, GIGYF2, SLC25A14, RALGAPA1, AKAP4, H2BC21, MTMR6, CD3G, YJU2B, UPF3B, CFLAR, PPM1D, IDH3B, BEX3, CRNKL1, H2AC8, CDC73, ANKRD1,
CCT6B, MED17, NEDD9, ICE2, MTERF4, REV3L, RNF19A, CNTRL, SOX30, ZFR, NKAPD1, EMCN, SUPT7L, TUFT1, CHM, NCAPG, TAF7, CLDN1, H2BC12, TRAPPC10, TMEM187, SFRP4, OR1F2P, CHTOP, ZNF442,
TSG101, RPL9, ZC3H11A, CDK13, NUP88, NR1D2, STK38L, ZNF33B, TNFRSF12A, DSC2, SRPK2, SMC4, ZNF134, PIBF1, PEX16, OARD1, GTF2E1, CADM1, CLEC1A, ZNF557, DDX56, CEP162, NDUFS2, RMI1, CKS2,
NEK11, RPS24, THAP1, DARS2, PLA2G4A, CPLANE1, IFT70A, LCMT2, ZNF268, BMP4, S1PR1, SPEN, NCAPD2, CATSPERG, CCDC170, MNAT1, PALS1, OSR2, GEM, ID3, STYXL1, CDK6, JMJD1C, LINS1, AMOTL2,
RNMT, XRCC4, GTF2F2, NIT1, MTHFR, TTC4, BATF, LTB, SLC16A7, GDAP1, AKAP3, FLRT2, PHLPP1, TSNAXIP1, HINFP, INTS6, CHD1, GFI1, CWC25, MFAP3, TJP1, EYA4, TAF2

Decreased expression (260):
CRTAP, CALU, EIF4EBP1, SLC1A5, CTDSPL, MAT2A, TMEM109, NAGA, UBE2L6, KCNG1, CSNK1E, CTSB, FCHSD2, PHGDH, NUP43, MLEC, C2CD2, HSPA8, IL13RA1, MPST, NUCB2, MTHFD2, MAP3K6, MBOAT2, INSIG1,
PLCXD1, PACS2, UNC5B, XPOT, LOXL1, FAM20B, IMPDH1, CARM1, RAB11A, ANXA11, PLOD1, GPD1L, FKBP9, ICMT, SH2D2A, DNPEP, EPN3, MCM5, NUCB1, ZDHHC18, SCARB1, PYCR1, TEAD3, GM2A, C1orf174,
PPP3R1, DVL3, PDIA4, CCNI, GSR, SNX1, NCK2, RAPGEFL1, IDH1, GTPBP3, ABCA2, CYB5R3, SEC61A1, ATP2C2, ENTREP3, ELAC2, AMFR, ALG3, ADIRF, LAMP1, HSPA1A, TMEM147, CIB2, PDIA3, GNPTAB,
TMEM164, CBS, GRM5, RAF1, RPA1, IMPA2, SCD, RIPPLY3, RUSC1, PTPRU, TMC7, APLP2, NQO2, CCPG1, MPZL1, SEL1L3, P4HB, ANKH, MCM3, PPARD, STS, GFPT1, MFGE8, SLC25A6, PIK3R2,
MOCOS, KDELR3, COPG1, POMGNT1, TPBG, IL26, OGG1, MAZ, OGFOD3, SERPINB3, SNHG3, DUSP7, PPP2R5D, CASP10, CLCC1, EFS, EMP2, PGAP4, MBOAT7, PSAT1, AOC4P, UNG, SEC13, CHAF1B, ME1,
PDIA6, PDLIM1, CTSZ, COL9A1, MCUB, TSPYL1, FGFR1, NPTX2, YIPF3, ECHDC2, ITPK1, MLXIP, MPRIP, SAR1A, CRELD1, METAP1, CALR, PCK2, SORBS3, SLC19A1, FHOD1, COLGALT1, MGLL, RPS6KA2, TM9SF2,
TRIB3, MYD88, TRIOBP, SLC2A10, NFE2L1, ASIC1, SEMA3F, MDH2, DUS1L, FTO, SPINT1, HNRNPAB, EML2, MED9, PDIA5, BCR, PDZD8, CDCP1, KDELR1, TECR, H2AZ2, CTDNEP1, HACL2, TADA3, TMEM214,
TUSC3, MAPK3, SKP2, PLPPR2, CHPF2, AGMAT, GPR153, STK24, PEBP1, ATP2A3, ATXN2L, SH3BGRL3, CC2D1A, TSEN34, BACE2, SDC2, PRKX, B4GALT5, SLC33A1, SPCS3, LPGAT1, TMED2, ZNF358, EIF2D, DPYSL2,
CHPF, DNASE1L1, TNFRSF1A, CCNA1, ALG12, CPQ, CA12, FASN, MAP4, CD81, NOS2, CFAP70, MKRN2, COPS7A, SHMT2, CASP2, XKR8, ARVCF, GSTT1, GNAI2, ATP2A2, PRRC2B, AKT1, FAM168A, GJB5,
HOMER2, SERPING1, CREB3L2, TBL1XR1, CALHM2, KATNB1, IQSEC1, TAC1, PSME1, SMARCD2, MGAT1, LRP8, GATAD2A, ALOX15B, EHBP1L1, CASK, TUBG1, MLLT11, AP2M1, PABPC3, CALCB, COL6A2, MKNK2, NIT2, RIN2,
HDLBP, WDR6, B4GAT1, ADCY3, GNA11, NDRG1, TALDO1, BCAP31, NCS1, SRM

Gene set: emetine-hcl
